Organism: Homo sapiens
Source: Enrichr library LINCS L1000 Chem Pert
Set type: genes differentially expressed after treatment with a drug or compound
Resource: https://clue.io/

Up-regulated or higher (28):
CXCR4, DEFB1, UGDH, ANK3, SLC2A10, RAP1GAP, TIPARP, BEX1, GSTA1, SOX2, ADH1C, CXCL14, C2CD2, FGFR2, HAPLN1, SCUBE2, PLEKHM1, PLIN2, SERPINA3, TRIM2, RBM34, ST3GAL6, PTPRZ1, DEPP1, CD36,
CXADR, MYH10, IGFBP2

Down-regulated or lower (42):
ADRB2, AHNAK2, C3, CAMK2N1, CEBPB, COL1A1, COL4A1, COL4A2, DKK1, EPHB2, ETS2, FLRT2, FN1, G0S2, GRIA2, ID2, KRT7, KYNU, LOXL2, MAP7, MAPK13, MARCKSL1, MSLN, MYOF, OLFML2A,
PIK3R1, PLK2, PLOD2, PRPF4, PTGS1, RGS2, RUBCNL, S100P, SERPINE1, SGCB, SIK1, SORD, SOX9, TGFBI, TSC22D1, TUBA4A, TUBB6

Set: LJP006 A549 24H-saracatinib-0.37
